Set: AB-26-BE29_0.01uM
Species: Homo sapiens
Database: Harmonizome dataset NIBR DRUG-seq U2OS MoA Box Gene Expression Profiles
Description: Dose=0.01uM, Bis(5-amidino-2-benzimidazolyl)methane targeting PLG, PROC, TPSAB1, TPSB2 (Novartis, 2387)
Link: https://pubchem.ncbi.nlm.nih.gov/compound/2387
Set type: drug perturbation
Association: gene-drug perturbation associations by differential expression of gene following drug perturbation
Measurement: gene expression by RNA-seq

Increased expression (8):
ROMO1 SERP1 UBA52 RPS2 S100A6 COX6B1 OLFML3 NCSTN

Decreased expression (5):
DNMT1, LRRC37B, NFKBIA, NSUN2, EIF1
